Organism: Homo sapiens
Source: CM4AI KOLF21J CRISPRi Gene Perturbation Atlas, Harmonizome

Up-regulated genes (265):
ADAD2, ADRB1, AHSG, AMER3, ANKS4B, ARAP2, ARHGAP4, ARX, ASMT, B3GNT8, BCAS1, BLOC1S6, BMP1, BTN1A1, C10orf67, C1orf162, C1orf232, C1QTNF9B, C8orf48, CAMK2D, CARD9, CATSPERD, CBLN1, CCDC154, CCDC170,
CCDC88B, CCL26, CCL27, CD300E, CD8B, CDCP2, CDX1, CELF4, CELF6, CEND1, CER1, CFAP299, CHIT1, CHRNB3, CIDEC, CITED1, CLEC18B, CNST, CNTN2, COL9A1, COPS7B, CORO6, COX15, CPLX1, CRIPT,
CRYBB3, CSRP3, CSTL1, CTSZ, CTXN2, CXCL1, CXCR2, CYBB, CYFIP2, DEFB108B, DENND5B, DES, DNAH12, EDN1, EFCAB3, ELOA2, EPHA1, EPO, ERAP2, ETV3, EXD1, FAM178B, FAM3D, FANCF, FEZF2,
FGF4, FGF6, FNDC8, FNDC9, FRG2C, FRK, GARIN6, GATA3, GCFC2, GHRHR, GLIPR1L2, GOLGA8R, GPR26, GPR34, GPT, GSG1L, GSTT2B, GYPB, H2BC3, HBA1, HIGD1B, HOXD3, HP, HPR, HPX,
HSF5, IFI35, IGFBP7, IGIP, IL16, IL18R1, IL5, IL6, KCNJ4, KCNS1, KIAA0825, KLK9, L2HGDH, LAMP5, LCNL1, LMX1B, LOC122455342, LPAR3, MAD2L1BP, MAGEC3, MANEA, MICA, MIOX, MLC1, MLF2,
MLN, MMP10, MMP12, MORN5, MPP4, MS4A12, MTHFD2L, MUC1, MUC17, MUS81, NBPF15, NDP, NDRG1, NDUFAF5, NFILZ, NHLRC1, NKPD1, NKX2-6, NME9, NOTCH2NLR, NPAP1, NPIPA8, NRN1, NRXN3, NSG2,
NTRK2, NUTM2A, NXPE1, OCM, OOEP, OR13A1, OR1A1, OR51G2, OR56A4, OTUD7B, OXGR1, P2RY6, PATE4, PCDHGA2, PCSK1, PDE6C, PDF, PELP1, PFKFB1, PIMREG, PIWIL3, PKIA, PKLR, PLPP4, PLRG1,
PODN, POTEI, PPBP, PPEF2, PQBP1, PRAM1, PRICKLE4, PRPH, PRRX2, PRSS53, PRTN3, PVRIG, PXT1, RASSF6, RBM20, RDH8, RFX1, RGPD1, RGS11, RIC8B, RNF213, RNF222, RPL15, RPS6KB2, RRP9,
RSPH10B, RSPH10B2, RTP1, RUFY4, SCARF1, SCIN, SDR16C5, SEC14L3, SEC31B, SERTM1, SFXN3, SHD, SHOX2, SIDT1, SLC22A16, SLC5A1, SLC5A4, SLC6A18, SLC7A13, SLCO1C1, SOX15, SPAG8, SPOCK2, SPTBN5, SRL,
SULT1A3, SYTL4, TAS2R1, TCF23, TDRD10, TEKTIP1, TGM3, THEM6, TIGIT, TMED5, TMEM218, TMEM86A, TMEM94, TNFRSF6B, TNNI1, TOM1L2, TPPP2, TRPA1, TRPV2, TRPV5, TSSK6, TTC36, TUBA3D, UTS2B, VIPR1,
VSNL1, WDR87, WEE2, WFDC6, WFDC8, WNT2B, WNT4, YARS2, YBX3, ZFP3, ZG16, ZNF469, ZNF544, ZNF556, ZNF723

Silenced gene: WDR18
